# ciclopirox-5023

Organism: Homo sapiens
Source: Harmonizome dataset CMAP Signatures of Differentially Expressed Genes for Small Molecules
Set type: small molecule perturbation
Association: gene-small molecule associations by differential expression of gene following small molecule perturbation
Measurement: gene expression by microarray

Increased expression (99):
- EGFR (epidermal growth factor receptor)
- SLC1A1 (solute carrier family 1 member 1)
- MT1X (metallothionein 1X)
- RPL35A (ribosomal protein L35a)
- CHAC1 (ChaC glutathione specific gamma-glutamylcyclotransferase 1)
- EGLN1 (egl-9 family hypoxia inducible factor 1)
- LIF (LIF interleukin 6 family cytokine)
- CCNG2 (cyclin G2)
- B3GNT4 (UDP-GlcNAc:betaGal beta-1,3-N-acetylglucosaminyltransferase 4)
- NDRG1 (N-myc downstream regulated 1)
- ANKZF1 (ankyrin repeat and zinc finger peptidyl tRNA hydrolase 1)
- ENO2 (enolase 2)
- INKA2 (inka box actin regulator 2)
- ING1 (inhibitor of growth family member 1)
- DDIT4 (DNA damage inducible transcript 4)
- SESN1 (sestrin 1)
- DPYSL4 (dihydropyrimidinase like 4)
- P4HA2 (prolyl 4-hydroxylase subunit alpha 2)
- SKP2 (S-phase kinase associated protein 2)
- BAX (BCL2 associated X, apoptosis regulator)
- WSB1 (WD repeat and SOCS box containing 1)
- PVT1 (Pvt1 oncogene)
- CRKL (CRK like proto-oncogene, adaptor protein)
- NEAT1 (nuclear paraspeckle assembly transcript 1)
- CXCR4 (C-X-C motif chemokine receptor 4)
- ERO1A (endoplasmic reticulum oxidoreductase 1 alpha)
- PHF20 (PHD finger protein 20)
- LOXL2 (lysyl oxidase like 2)
- PPFIA4 (PPFI scaffold protein A4)
- MT1H (metallothionein 1H)
- NUPR1 (nuclear protein 1, transcriptional regulator)
- TNFAIP8 (TNF alpha induced protein 8)
- RNF19B (ring finger protein 19B)
- FAS (Fas cell surface death receptor)
- PIP5K1A (phosphatidylinositol-4-phosphate 5-kinase type 1 alpha)
- HK2 (hexokinase 2)
- MT1HL1 (metallothionein 1H like 1)
- KRT16 (keratin 16)
- ANGPTL4 (angiopoietin like 4)
- MT1E (metallothionein 1E)
- PNRC1 (proline rich nuclear receptor coactivator 1)
- PLK3 (polo like kinase 3)
- SLC7A1 (solute carrier family 7 member 1)
- KDM3A (lysine demethylase 3A)
- INSIG2 (insulin induced gene 2)
- GNAS (GNAS complex locus)
- CDKN1A (cyclin dependent kinase inhibitor 1A)
- PLOD2 (procollagen-lysine,2-oxoglutarate 5-dioxygenase 2)
- VLDLR (very low density lipoprotein receptor)
- BNIP3 (BCL2 interacting protein 3)
- EIF2S2 (eukaryotic translation initiation factor 2 subunit beta)
- P4HA1 (prolyl 4-hydroxylase subunit alpha 1)
- SFXN3 (sideroflexin 3)
- PMS2P3 (PMS1 homolog 2, mismatch repair system component pseudogene 3)
- PLEKHA2 (pleckstrin homology domain containing A2)
- EFNA3 (ephrin A3)
- SNHG14 (small nucleolar RNA host gene 14)
- PMAIP1 (phorbol-12-myristate-13-acetate-induced protein 1)
- GADD45B (growth arrest and DNA damage inducible beta)
- NUDT18 (nudix hydrolase 18)
- MAFF (MAF bZIP transcription factor F)
- MDM2 (MDM2 proto-oncogene)
- TLCD3A (TLC domain containing 3A)
- SERPINF1 (serpin family F member 1)
- PDK1 (pyruvate dehydrogenase kinase 1)
- PSPH (phosphoserine phosphatase)
- SLC2A1 (solute carrier family 2 member 1)
- HBEGF (heparin binding EGF like growth factor)
- MT2A (metallothionein 2A)
- BHLHE40 (basic helix-loop-helix family member e40)
- SLC7A11 (solute carrier family 7 member 11)
- LIMK2 (LIM domain kinase 2)
- BTG2 (BTG anti-proliferation factor 2)
- PGM1 (phosphoglucomutase 1)
- RPS6KA6 (ribosomal protein S6 kinase A6)
- GPR87 (G protein-coupled receptor 87)
- OVOL1 (ovo like transcriptional repressor 1)
- ALDOC (aldolase, fructose-bisphosphate C)
- RGS20 (regulator of G protein signaling 20)
- FOS (Fos proto-oncogene, AP-1 transcription factor subunit)
- VEGFA (vascular endothelial growth factor A)
- GADD45A (growth arrest and DNA damage inducible alpha)
- ADM (adrenomedullin)
- SLC6A8 (solute carrier family 6 member 8)
- IGFBP3 (insulin like growth factor binding protein 3)
- MT1F (metallothionein 1F)
- HILPDA (hypoxia inducible lipid droplet associated)
- HIPK3 (homeodomain interacting protein kinase 3)
- SPAG4 (sperm associated antigen 4)
- ATF3 (activating transcription factor 3)
- SPRY1 (sprouty RTK signaling antagonist 1)
- SCAND2P (SCAN domain containing 2 pseudogene)
- PLAUR (plasminogen activator, urokinase receptor)
- BNIP3L (BCL2 interacting protein 3 like)
- TCP11L1 (t-complex 11 like 1)
- TMEM45A (transmembrane protein 45A)
- STC1 (stanniocalcin 1)
- LY6D (lymphocyte antigen 6 family member D)
- PFKFB3 (6-phosphofructo-2-kinase/fructose-2,6-biphosphatase 3)

Decreased expression (99):
- ADGRE5 (adhesion G protein-coupled receptor E5)
- ARHGAP11A (Rho GTPase activating protein 11A)
- ARL4A (ARF like GTPase 4A)
- ASPM (assembly factor for spindle microtubules)
- AURKA (aurora kinase A)
- AURKB (aurora kinase B)
- BAHCC1 (BAH domain and coiled-coil containing 1)
- BGLAP (bone gamma-carboxyglutamate protein)
- BORA (BORA aurora kinase A activator)
- BUB1B (BUB1 mitotic checkpoint serine/threonine kinase B)
- CAMK4 (calcium/calmodulin dependent protein kinase IV)
- CATSPERZ (catsper channel auxiliary subunit zeta)
- CCNB1 (cyclin B1)
- CCNF (cyclin F)
- CDADC1 (cytidine and dCMP deaminase domain containing 1)
- CDC20 (cell division cycle 20)
- CDCA3 (cell division cycle associated 3)
- CDCA8 (cell division cycle associated 8)
- CENPA (centromere protein A)
- CENPE (centromere protein E)
- CIT (citron rho-interacting serine/threonine kinase)
- CKS2 (CDC28 protein kinase regulatory subunit 2)
- CNGB3 (cyclic nucleotide gated channel subunit beta 3)
- CNNM4 (cyclin and CBS domain divalent metal cation transport mediator 4)
- DBF4 (DBF4-CDC7 kinase regulatory subunit)
- DDX10 (DEAD-box helicase 10)
- DEPDC1 (DEP domain containing 1)
- DLGAP5 (DLG associated protein 5)
- ECHDC3 (enoyl-CoA hydratase domain containing 3)
- EHHADH (enoyl-CoA hydratase and 3-hydroxyacyl CoA dehydrogenase)
- ERCC6L (ERCC excision repair 6 like DNA helicase)
- ESPL1 (extra spindle pole bodies like 1, separase)
- FZD2 (frizzled class receptor 2)
- GAB2 (GRB2 associated binding protein 2)
- GNB1L (G protein subunit beta 1 like)
- GPATCH3 (G-patch domain containing 3)
- H1-0 (H1.0 linker histone)
- H1-3 (H1.3 linker histone, cluster member)
- H2AJ (H2A.J histone)
- H4C3 (H4 clustered histone 3)
- HJURP (Holliday junction recognition protein)
- HMMR (hyaluronan mediated motility receptor)
- HNRNPA3P1 (heterogeneous nuclear ribonucleoprotein A3 pseudogene 1)
- HOXC13 (homeobox C13)
- HOXC6 (homeobox C6)
- HSD17B11 (hydroxysteroid 17-beta dehydrogenase 11)
- HSPA2 (heat shock protein family A (Hsp70) member 2)
- IFI27 (interferon alpha inducible protein 27)
- IFT22 (intraflagellar transport 22)
- JHY (junctional cadherin complex regulator)
- KIF14 (kinesin family member 14)
- KIF18A (kinesin family member 18A)
- KIF18B (kinesin family member 18B)
- KIF20A (kinesin family member 20A)
- KIF23 (kinesin family member 23)
- KLHL28 (kelch like family member 28)
- MEIS1 (Meis homeobox 1)
- MYLIP (myosin regulatory light chain interacting protein)
- MYO9A (myosin IXA)
- NCAPG (non-SMC condensin I complex subunit G)
- NDC80 (NDC80 kinetochore complex component)
- NDE1 (nudE neurodevelopment protein 1)
- NECTIN3 (nectin cell adhesion molecule 3)
- OPA3 (outer mitochondrial membrane lipid metabolism regulator OPA3)
- OVOL2 (ovo like zinc finger 2)
- PACS1 (phosphofurin acidic cluster sorting protein 1)
- PIMREG (PICALM interacting mitotic regulator)
- PIP5K1C (phosphatidylinositol-4-phosphate 5-kinase type 1 gamma)
- PITX2 (paired like homeodomain 2)
- PLA2G3 (phospholipase A2 group III)
- PLK1 (polo like kinase 1)
- POMT2 (protein O-mannosyltransferase 2)
- PRC1 (protein regulator of cytokinesis 1)
- PSRC1 (proline and serine rich coiled-coil 1)
- RAB3IL1 (RAB3A interacting protein like 1)
- RASSF8 (Ras association domain family member 8)
- RESF1 (retroelement silencing factor 1)
- RFTN1 (raftlin, lipid raft linker 1)
- RNF122 (ring finger protein 122)
- SGCG (sarcoglycan gamma)
- SLIT2 (slit guidance ligand 2)
- SMTN (smoothelin)
- STIM1 (stromal interaction molecule 1)
- TAF15 (TATA-box binding protein associated factor 15)
- THBS3 (thrombospondin 3)
- TOP2A (DNA topoisomerase II alpha)
- TRABD (TraB domain containing)
- TRAF2 (TNF receptor associated factor 2)
- TROAP (trophinin associated protein)
- TTK (TTK protein kinase)
- UBE2C (ubiquitin conjugating enzyme E2 C)
- UBE2S (ubiquitin conjugating enzyme E2 S)
- UBQLN4 (ubiquilin 4)
- USP27X (ubiquitin specific peptidase 27 X-linked)
- ZBTB48 (zinc finger and BTB domain containing 48)
- ZC3H3 (zinc finger CCCH-type containing 3)
- ZNF165 (zinc finger protein 165)
- ZNF329 (zinc finger protein 329)
- ZNF350 (zinc finger protein 350)
